# meticrane-1834

Organism: Homo sapiens
Source: Harmonizome dataset CMAP Signatures of Differentially Expressed Genes for Small Molecules
Set type: small molecule perturbation
Association: gene-small molecule associations by differential expression of gene following small molecule perturbation
Measurement: gene expression by microarray

Increased expression (98):
- ACTN4 (actinin alpha 4)
- AP1G2 (adaptor related protein complex 1 subunit gamma 2)
- APBB1IP (amyloid beta precursor protein binding family B member 1 interacting protein)
- APOL6 (apolipoprotein L6)
- ARPC3 (actin related protein 2/3 complex subunit 3)
- ATP6V0A1 (ATPase H+ transporting V0 subunit a1)
- BTF3 (basic transcription factor 3)
- CCL23 (C-C motif chemokine ligand 23)
- CEP41 (centrosomal protein 41)
- CLIC4 (CLIC family member 4)
- CNPPD1 (cyclin Pas1/PHO80 domain containing 1)
- CNTLN (centlein)
- CSF2RA (colony stimulating factor 2 receptor subunit alpha)
- CSTA (cystatin A)
- CXCR3 (C-X-C motif chemokine receptor 3)
- CYBA (cytochrome b-245 alpha chain)
- DAPK1 (death associated protein kinase 1)
- DEK (DEK proto-oncogene)
- DLGAP4 (DLG associated protein 4)
- DYNC2LI1 (dynein cytoplasmic 2 light intermediate chain 1)
- ENO1 (enolase 1)
- ERH (ERH mRNA splicing and mitosis factor)
- FDPS (farnesyl diphosphate synthase)
- GALNT10 (polypeptide N-acetylgalactosaminyltransferase 10)
- GEMIN4 (gem nuclear organelle associated protein 4)
- GK3 (glycerol kinase 3)
- H2AX (H2A.X variant histone)
- HABP4 (hyaluronan binding protein 4)
- HMGA2 (high mobility group AT-hook 2)
- HMGB1 (high mobility group box 1)
- HMGN1 (high mobility group nucleosome binding domain 1)
- HNRNPUL2 (heterogeneous nuclear ribonucleoprotein U like 2)
- ICA1 (islet cell autoantigen 1)
- ICAM2 (intercellular adhesion molecule 2)
- IL11 (interleukin 11)
- INA (internexin neuronal intermediate filament protein alpha)
- KDM5C (lysine demethylase 5C)
- KRIT1 (KRIT1 ankyrin repeat containing)
- L3MBTL1 (L3MBTL histone methyl-lysine binding protein 1)
- LBR (lamin B receptor)
- LRRC41 (leucine rich repeat containing 41)
- LSM4 (LSM4 homolog, U6 small nuclear RNA and mRNA degradation associated)
- MAP4 (microtubule associated protein 4)
- MARK4 (microtubule affinity regulating kinase 4)
- MKNK2 (MAPK interacting serine/threonine kinase 2)
- MLLT10 (MLLT10 histone lysine methyltransferase DOT1L cofactor)
- MLPH (melanophilin)
- MRTFA (myocardin related transcription factor A)
- MT1E (metallothionein 1E)
- MZT2B (mitotic spindle organizing protein 2B)
- NCOA2 (nuclear receptor coactivator 2)
- NFKBIB (NFKB inhibitor beta)
- NR0B2 (nuclear receptor subfamily 0 group B member 2)
- NUCLEOLIN (nucleolin multifunctional protein)
- OGFOD3 (2-oxoglutarate and iron dependent oxygenase domain containing 3)
- PAPSS2 (3'-phosphoadenosine 5'-phosphosulfate synthase 2)
- PLD2 (phospholipase D2)
- PPDPF (pancreatic progenitor cell differentiation and proliferation factor)
- PSPH (phosphoserine phosphatase)
- RAB1A (RAB1A, member RAS oncogene family)
- RAB2A (RAB2A, member RAS oncogene family)
- RARS1 (arginyl-tRNA synthetase 1)
- RASSF1 (Ras association domain family member 1)
- REC8 (REC8 meiotic cohesin complex component)
- RPL38 (ribosomal protein L38)
- RPS16 (ribosomal protein S16)
- RPS2 (ribosomal protein S2)
- RYR2 (ryanodine receptor 2)
- SCCPDH (saccharopine dehydrogenase (putative))
- SEC24D (SEC24 homolog D, COPII component)
- SERBP1 (SERPINE1 mRNA binding protein 1)
- SH2D2A (SH2 domain containing 2A)
- SH2D4A (SH2 domain containing 4A)
- SIL1 (SIL1 nucleotide exchange factor)
- SLC4A7 (solute carrier family 4 member 7)
- SLCO4C1 (solute carrier organic anion transporter family member 4C1)
- SMPD2 (sphingomyelin phosphodiesterase 2)
- SNW1 (SNW domain containing 1)
- SPDEF (SAM pointed domain containing ETS transcription factor)
- SPN (sialophorin)
- SRC (SRC proto-oncogene, non-receptor tyrosine kinase)
- SUB1 (SUB1 regulator of transcription)
- SUGP1 (SURP and G-patch domain containing 1)
- TBC1D2 (TBC1 domain family member 2)
- TCP11L1 (t-complex 11 like 1)
- TEDC2 (tubulin epsilon and delta complex 2)
- TEX261 (testis expressed 261)
- TM7SF2 (transmembrane 7 superfamily member 2)
- TMA7 (translation machinery associated 7 homolog)
- TRAIP (TRAF interacting protein)
- TRIP11 (thyroid hormone receptor interactor 11)
- TSPYL2 (TSPY like 2)
- UBC (ubiquitin C)
- UBOX5 (U-box domain containing 5)
- VAMP2 (vesicle associated membrane protein 2)
- ZBTB3 (zinc finger and BTB domain containing 3)
- ZNF668 (zinc finger protein 668)
- ZW10 (zw10 kinetochore protein)

Decreased expression (99):
CHST10, LRIG2, DHDDS, KRABD4, RNF141, VPS37B, TARS2, TST, TXNL4B, MCOLN1, SPI1, SLC9A8, CCL20, KIFC1, SETMAR, TOR4A, DPM3, TRIM68, TNFSF9, PLEKHO2, ZNF536, NPM3, ARRB2, CENPT, BAX,
GPATCH3, XAF1, NPLOC4, NECAP2, ZNF629, XRCC2, ZNF282, CERT1, URB2, SETD6, PIP4K2C, ZNF134, USP20, VPS39, SLC22A4, MX2, GPALPP1, UBQLN4, ARMC7, PCBD1, HSPBP1, MX1, SMA4, PNMA1, DECR2,
PPP3R1, AP5S1, STX5, TRIM25, KATNIP, RAB33B, HDAC3, PLAG1, THOC6, LZTR1, ZNF675, RPL39L, SMAD7, SUPT3H, TRIM26, ETFB, ZCCHC24, PRKRIP1, OCEL1, DEXI, CIDEB, ODF2, MPDU1, BPNT2, ZNF862,
UPB1, TRIM22, NPIPB15, C2CD2, TMEM260, ZFTA, GABPA, SAMD9, SNX15, CAPN15, DTWD1, RPGR, KIF13B, ISG15, KLHL26, CENPB, HSPA4L, CCDC15, RFNG, PFDN1, TSPAN32, UBE2NL, POR, MXD3
